Organism: Homo sapiens
Source: CM4AI KOLF21J CRISPRi Gene Perturbation Atlas, Harmonizome

Up-regulated genes (214):
OGFRL1, NFE2L3, SLC2A7, HIP1R, C3orf62, CTBP2, MUC1, RAB3GAP2, FAM222A, GFI1B, DYDC1, CPEB4, ASTL, CCDC43, DMAP1, LOC102724877, TWIST1, RRH, SIRPB1, LITAFD, RSPO3, CCL22, PRDM7, RTN1, ACOX2,
UBE2NL, PARP3, MNT, SEMA3C, CPA4, SARNP, ALOX5AP, RTL5, SLC40A1, DNAJC22, CATSPERH, RSPH14, HEATR6, PCDHGB2, CPD, CD34, TPPP, FAM86B1, AIF1, FRK, SOSTDC1, CNR2, BCL2L15, MYO1A, GJA4,
PRSS22, CALHM5, NKX6-2, IL21R, IRX5, WFDC11, SNRPG, PRSS53, CBY3, CTSF, SHPRH, DQX1, CERKL, MUC22, INSM1, MYO16, EDN2, STARD13, LAMA1, ALPG, FUT3, SIGLEC1, MMP23B, CSAG1, DHRS11,
RHCG, LIN7A, TRAF3IP3, SHE, CNGB3, UPK2, PLA2G1B, CXCR2, TRPV6, GRHL3, H1-5, DHPS, KCNC2, NFATC4, SMARCAD1, SCN2B, CATSPER3, MTF2, PRB1, ITGA8, WAS, FGL2, ANKRD33, SLC16A13, RAB41,
LY6G6C, PLXNA4, DCAF4L1, MR1, SERPINB6, RWDD1, ADH1A, LMAN1L, EMP1, PCBD1, LRCOL1, UPRT, SLC25A45, OCM, C22orf42, ATP5MGL, H2AC18, PCDHGA3, RAI1, CASZ1, IFNK, PAQR9, DHRS7B, SLC35G5, SLFN12L,
EBF3, PRR4, PTPRB, DAO, PEAK3, KCNK15, CRYBB2, EXOSC4, ZNF467, OR14A2, CD27, EMCN, H2BC1, SCRT1, VTN, DORIP1, OR2A5, HYCC1, NOTUM, RGS8, ACRBP, LY6K, TLR4, NACA2, SPP1,
LDHAL6B, MYL4, CHRM4, TUBA1C, HIGD2A, MAP2K1, SAMD14, CAVIN2, NR1H4, RAB11A, ATP6V0D2, SHOX2, NCBP2L, MRPL49, DNAJC5B, PCDHGA4, EML1, TUBB, TFEC, TRADD, CLPTM1L, SMARCA5, AOC1, CA6, AQP10,
SLC25A44, C22orf31, AKR7A3, GREP1, KATNAL2, TTC9B, NCS1, INHA, DROSHA, H2BK1, NAPSA, ZNF793, MZB1, CYP3A4, SPATA31G1, DEPP1, LAPTM5, C5AR2, PTBP1, CFAP107, PLIN1, LOC107986837, CASP2, RNF17, RNLS,
FLACC1, LRRC46, PDE4B, ZIM2, FRMPD1, TLE6, BPIFC, MSMP, LBHD2, C3orf80, SUPT7L, RSPH1, EBF4, PAX2

Silenced gene: VOPP1
